Organism: Rattus norvegicus
Source: Enrichr library DrugMatrix
Set type: genes differentially expressed in rat or human cells and tissues after a compound
Resource: https://ntp.niehs.nih.gov/drugmatrix/

Up-regulated or higher (315):
Acsl3, Acsl4, Adora3, Adsl, Auh, Akr1a1, Alas1, Anapc5, Ank2, Anp32e, Ap1s2, Apoc1, Apoe, Arl8b, Aspa, Astn1, Atg12, Atg4b, Atp2b1, Atp5f1a, Atp5f1c, Atp5f1d, Atp5mc1, B3galnt1, Bcap31,
Bhlhe41, Bnip3l, Brk1, Bsg, Btbd10, C1qb, C1qc, Cacna2d3, Calm2, Camk2a, Ccn3, Ccng1, Ccni, Ccz1, Cdc42bpb, Cdc50a, Cggbp1, Chst10, Cic, Cinp, Cldnd1, Clta, Clu, Cnn3, Cnot10,
Cnrip1, Col6a1, Cpeb4, Cplx2, Crym, Cs, Cspg5, Cstb, Ctss, Cyp2c6, Ddn, Decr1, Dhrs7, Dnajc9, Dnpep, Dohh, Dus1l, Dusp2, Dusp3, Dync1i1, Dync1i2, Efr3a, Ei24, Eif2s2, Eif5,
Elmod1, Emc3, Enc1, Entrep3, Ergic1, Fabp7, Fbxo9, Fez1, Fgfr2, Fhl2, Fkbp1a, Fkbp5, Fmnl2, Fyttd1, G3bp2, Gbe1, Gc, Gda, Gdi2, Gja1, Glod5, Gnb1, Golga7, Gpatch8, Gpcpd1,
Gpm6a, Gpm6b, Gpr88, Gria2, Grm3, Gsta2, Gsta3, Gstt3, Guk1, Hcfc1r1, Hdip1, HIAT1, Hmgn1, Hnrnpk, Hopx, Hpca, Hrg, Htra1, Ibsp, Ifngr1, Ifrd1, Igfbp2, Inhbe, Katnbl1, Kcna2,
Klf15, Klf9, L3mbtl2, Lage3, Lamtor2, Ldhal1, Lhpp, LOC685548, LOC690109, Lrp1, Ly6h, Lzts1, Mal2, Map2k1, Map4k3, Mapk8ip1, Marchf6, Mdh1, Mfn2, Mif, Mmd2, Mmp2, Mob4, Mpc1, Mrfap1,
Mrpl41, Mrps35, Mrps5, Msmo1, Mt3, Mtmr2, Mvd, Ncald, Ncdn, Ndrg1, Ndufa5, Ndufb7, Ndufv2, Cbfb, Nipsnap1, Nlgn2, Nptn, Nptxr, Nsmf, Nudt4, Otub1, Oxsr1, Pabir1, Pacc1, Pcbp1,
Pde10a, Pde6d, Pdlim4, Pecr, Penk, Pias1, Pkig, Pklr, Plekhg5, Pnpla2, Polr2f, Popdc2, Ppp1ca, Ppp1cb, Ppp1r1b, Ppp1r9b, Ppp2cb, Ppp3ca, Ppp3r1, Ppp4r1, Prdx1, Prdx4, Prkar1a, Prpsap2, Psma4,
Psma5, Psmb4, Psmd13, Ptdss1, Plp1, Ptp4a3, Ptpn11, Purg, Pxmp2, R3hdm1, Rab6a, Ran, Rapgef4, Rapgef5, Rasl10b, Rbm39, Rgs4, Rnase4, Rnasek, Rnf7, Rpl10, Rpl10a, Rpl29, Rpl32, Rpl35a,
Rpl39, Rpl6, Rps11, Rps15, Rps17, Rps20, Rps3a, Rps6, Rps8, Rpsa, Rrp7a, Rtn1, S100b, Scd2, Scg5, Scn3b, Scoc, Scp2, Secisbp2l, Selenof, Selenop, Selenow, Serpini1, Sesn1, Sgcb,
Slc17a7, Slc2a1, Slc30a9, Smad5, Smap2, Snip1, Snn, Snw1, Sorbs1, Sorbs2, Sort1, Sparc, Sparcl1, Spetex2gl1, Spsb1, Sptbn2, Srsf11, Stau2, Stmn3, Strn4, Sub1, Sulf2, Synj1, Syt5, Tac1,
Tacr1, Tceal8, Tmem256, Tnks2, Tomm20, Trappc2, Trpm7, Tsc22d1, Tsen34, Tst, Ttc1, Ttc7b, Ttyh1, Tusc3, Txn1, Uba2, Ube2b, Ubl3, Uchl1, Use1, Usp20, Vdac3, Vegfa, Vmp1, Vps29,
Vps51, Vps72, Vrk3, Wdfy1, Wdr1, Wdr13, Wsb2, Ybx1, Yipf5, Ywhae, Ywhah, Zdhhc16, Zfp36l1, Zhx1, Zswim8

Down-regulated or lower (285):
Abca2, Acadvl, Acp2, Adra2b, Afg3l2, Ahdc1, Aifm3, Akap17a, Akap8l, Akt1, Aldh3a2, Aldoc, Ap2m1, Apod, Arap1, Arhgap44, Arl2bp, Arl8a, Asic3, Atp1a3, Atp1b1, Atp5mc3, Atp5pb, Atp6ap2, Atp6v0b,
Atrnl1, Bach1, Bex3, Bpgm, Bri3, Brpf1, Btbd3, Btg2, Ca8, Cabp1, Cadm3, Cadps2, Calb1, Calm3, Camk2n1, Capn7, Cbln1, Cbln2, Cbx6, Ccdc47, Cdc42, Cfl1, Chchd3, Chd4, Chd7,
Cldn11, Clp1, Cnp, Col4a1, Cops4, Cox5a, Cpne9, Cstpp1, Ctbp1, Cxxc5, Cyp26b1, Cyp51, Dbndd2, Ddx24, Ddx27, Dennd4b, Dennd5a, Dhrs1, Dlg1, Dock9, Dot1l, Dusp8, Dynll1, Dynll2, Dzip1,
Eef1b2, Eif2s3, Eif4g2, Elavl3, Enpp2, Etnk1, Exosc4, Faim2, Fam237a, Fam98a, Fat1, Fbh1, Fbxo7, Fn3k, Fos, Fth1, Gap43, Gga3, Ggt7, Glul, Gng13, Gpc1, Grin2c, Grm7, Haus7,
Hbs1l, Hdac11, Hdgfl2, Hipk1, Hk1, Hmgcs1, Hnrnpm, Hpcal1, Hspa8, Igfbp5, Il16, Immt, Ina, Itga7, Kat2b, Kctd1, Kdelr1, Klc2, Klf7, Kmt2b, Kmt5a, Lamp1, Laptm4b, Ldha, Ldhb,
Lgi3, Lhfpl6, LOC100125365, LOC685883, Lrrc4b, Lsm5, Map1a, Map1b, Map2k5, Mbp, Med1, Med24, Meg3, Micos10, Mobp, Mrpl18, Mrps16, Msl2, Mtch2, Mtmr4, Mycbp2, Mypop, Nap1l4, Naxd, Ndrg4,
Ndufa3, Ndufb10, Necap1, Nedd4, Nedd8, Nefm, Neurod1, Nme1, Nnat, Nrep, Nrsn1, Nsf, Nudt16l1, Numa1, Oxr1, Pcbp4, Pdcd6ip, Pdgfa, Pdia3, Pdrg1, Pfdn1, Pgam1, Pgap6, Pgm2l1, Phaf1,
Phlda3, Phospho1, Pitpna, Pitpnm1, Plcg1, Plec, Plekha6, Plekhb1, Pnrc1, Pom121, Ppm1a, Ppp2ca, Ppp2r1b, Prdx2, Prkag2, Prph, Prrt1, Psat1, Psmc5, Psmd3, Psmd6, Ptgds, Pts, R3hcc1, Rab11fip5,
Rab3a, Rabep1, Rack1, Rassf5, RBMXRT, Rcan2, Reln, Rfc1, RGD1565157, Rgs2, Rit2, Rmnd5a, Rock2, Rpl23, Rps19, Rps6kl1, Rsl1d1, Rtl8a, Rtn4, Schip1, Scn1b, Sdhb, Septin4, Serf2, Sert1,
Sh2b1, Slc12a2, Slc25a3, Slc25a4, Slc32a1, Slc3a2, Slc48a1, Slc6a1, Slc6a18, Smpd1, Snapin, Son, Sptbn1, Srrm2, Sst, Stim2, Stmn2, Stx1b, Sugp2, Dst, Supt16h, Sv2b, Swi5, Sypl1, Syt4,
Tada1, Thada, Thtpa, Timm17a, Timp4, Tmem38a, Tmem59l, Tppp3, Tprg1l, Tpsb2, Trak2, Trim28, Tspan3, Tspyl4, Tuba1b, Tubb5, Tyro3, Ube2g2, Ubr4, Uqcrc2, Uqcrh, Usp33, Vamp1, Vdac2, Vps4a,
Vps9d1, Vsnl1, Wbp2, Ypel3, Ypel4, Zfhx4, Zfp219, Zfp36l2, Zfp469, Zwint

Gene list: Oxcarbazepine-1600 mg/kg in CMC-Rat-Brain-5d
